Gene list: LJP006 A375 24H-mitoxantrone-0.12
Species: Homo sapiens
Database: Enrichr library LINCS L1000 Chem Pert
Set type: genes differentially expressed after treatment with a drug or compound
Resource: https://clue.io/

Up-regulated or higher (127):
FCGBP, EGR3, CCND2, PMAIP1, FAS, ZBED2, REXO2, N4BP2L2, ATF3, HMOX1, AEN, TAP1, AVPI1, SLC67A1, DHRS7, RND3, FDXR, GOLGA8B, PHLDA3, INPP5D, ODC1, EPS8L2, ZMAT3, ISG20, IL32,
SERPINE1, IER5, ZNF274, DUSP5, IL1B, SLC30A1, MDM2, IL10RA, TIGAR, KRT17, BHLHE41, CES2, SAT1, SOX9, H2BC12, IFI27, TNFSF4, IRF9, CDKN1A, RELB, DUSP1, PHLDA2, BTG2, NEAT1, NR4A1,
GDF15, FOSL2, TRIM22, EGR2, ITGA3, SLC25A4, SPATA20, MIR22HG, ABCA1, ANKRA2, ASS1, GADD45A, AMOTL2, DUSP11, H2AC6, RUBCNL, RPS27L, TBX3, RIOK3, H2BC5, TNFRSF12A, H2BC12L, FOSB, FHL2, NUPR1,
JUNB, DDIT3, TNFRSF10B, STK38L, HLA-DQA1, PEG3, CYB5R1, RRP12, MVP, TNIP1, CD55, PLK2, XIST, DUSP14, BLCAP, DNAJB2, PDGFA, PTP4A1, NR4A3, HSPA4L, SUPT7L, CXCL13, DKK3, GSN, DLK1,
BAX, NR4A2, MAFF, PTN, AOX1, NRCAM, EGR1, ITGA7, DYRK3, KLF4, MAF, ACBD3, AKAP8L, SESN1, INPP1, RABGGTB, GOLGA8A, TPP1, CCN1, TRIAP1, ASCC3, CADM1, TP53I3, OPTN, KRT14,
BEX4, DDB2

Down-regulated or lower (222):
ADD3, ALDH1A2, ANP32B, ANP32E, APOBEC3B, ARHGAP11A, ARL6IP1, ASF1B, ASPM, ATAD2, AURKA, AURKB, BIRC5, BRCA1, BUB1, BUB1B, CA12, CBX5, CCNA2, CCNB1, CCNB2, CCNE2, CCNF, CD99, CDC20,
CDC25A, CDC25B, CDC25C, CDC45, CDC6, CDC7, CDCA3, CDCA8, CDK1, CDKN3, CDT1, CENPA, CENPE, CENPF, CENPI, CENPM, CENPN, CENPU, CEP55, CHAF1B, CHEK1, CIT, CKAP2, CKS1B, CLC,
COL1A2, DBF4, DCK, DEK, DEPDC1, DHFR, DLGAP5, DNAJC9, DONSON, DSCC1, DTL, DUT, E2F8, ECT2, EFHD1, ENPP2, ERCC6L, ESPL1, EXO1, FANCG, FANCI, FBXO5, FEN1, FGFR3, FOXM1,
FSTL1, FUS, FXYD5, FZD7, GINS1, GINS2, GINS3, GMNN, GPSM2, GTSE1, H2AX, H2AZ1, H2AZ2, H4C3, HADH, HELLS, HJURP, HMGB1, HMGB2, HMGB3, HMGN1, HMMR, HNRNPA2B1, HNRNPA3, HNRNPD,
HOPX, HOXB7, IGHD, IMPA2, KIF11, KIF14, KIF15, KIF18B, KIF20A, KIF23, KIF4A, KIFC1, KPNA2, LBR, LMNB1, LMNB2, LPAR1, MAD2L1, MARCKS, MCAM, MCM10, MCM2, MCM3, MCM4, MCM5,
MCM6, MCM7, MELK, MGP, MICB, MIS18A, MKI67, MSH2, MSH6, MYBL1, MYBL2, NCAPD2, NCAPG, NCAPG2, NCAPH, NDC80, NEIL3, NEK2, NETO2, NQO1, NRGN, NSD2, NTS, NUDT21, NUSAP1,
OIP5, PBK, PCLAF, PHGDH, PIMREG, PLK1, PLK4, PLP2, POLE2, PRC1, PRIM1, PSRC1, PTTG1, PXMP2, RACGAP1, RAD51, RAD51AP1, RAD54B, RFC2, RFC3, RFC4, RFC5, RNASEH2A, RPA1, RRM2,
S100A12, S100A7, S100A9, SEPHS1, SEPTIN11, SERPINA3, SHCBP1, SKP2, SLC27A2, SMC2, SNRPA, SNRPB, SORBS3, SPAG5, SPARC, SPC25, STIL, STMN1, TACC1, TACC3, TACSTD2, TIMELESS, TK1, TMEM109, TMEM97,
TMPO, TMSB15A, TOP2A, TPM4, TPX2, TRIP13, TROAP, TTK, TUBB, TUBG1, TYMS, UBE2C, UBE2S, UBR7, UNG, USP1, VCAN, VRK1, WDR76, YKT6, YWHAE, ZWINT
